Organism: Homo sapiens
Source: Harmonizome dataset LINCS L1000 CMAP Chemical Perturbation Consensus Signatures
Set type: small molecule perturbation
Association: gene-small molecule associations by differential expression of gene following small molecule perturbation
Measurement: gene expression by L1000 assay

Increased expression (6):
E2F2, PCNA, CT62, ENTPD2, SLC7A10, SOX30

Decreased expression (4):
PAK1, MAMLD1, TIMM9, KCTD14

Gene set: ethyl-methanesulfonate
